# CPC004 PC3 24H-terfenadine-10.0

Organism: Homo sapiens
Source: Enrichr library LINCS L1000 Chem Pert
Set type: genes differentially expressed after treatment with a drug or compound
Resource: https://clue.io/

Up-regulated or higher (35):
ADH5, ARHGAP28, BATF, BAX, CA12, CACYBP, CASKIN2, CAV2, CBFA2T2, CBLL1, CEP76, CHPT1, CHRDL1, CIZ1, CLCN7, CLPX, CLTA, COL1A1, DLGAP1, DLGAP4, DNAJC9, DSG2, EP400, GPR12, GUCY1B1,
GUCY1B2, GYS1, HUS1, NAXD, NOLC1, NOTCH1, NR2F6, SDHB, SMC1A, TRIM2

Down-regulated or lower (5):
BLNK, BLOC1S1, ADCK2, PDE4DIP, ARL3
